# SBI-0640756_hTERT-HPNE

Organism: Homo sapiens
Source: Harmonizome dataset Tahoe Therapeutics Tahoe 100M Perturbation Atlas
Set type: drug perturbation
Association: gene-drug perturbation associations by differential expression of gene following drug perturbation
Measurement: gene expression by RNA-seq

SBI-0640756 perturbation in hTERT-HPNE cell line (Tahoe Therapeutics)

Increased expression (100):
STC1 HLA-B HSP90B1 TNFAIP3 FTL RPS12 ITGB1 PRRC2C DSCAM HSP90AB1 COL8A1 EIF1 TFPI WSB1 B2M HLA-A AKAP12 ETS1 NFKBIA ITPR1 ENO2 RPL4 ASPH SRRM2 KDM3A
RPS3 KMT2E TLN1 COPA TGFBI RPS8 C1D MMP2 HDLBP SPTBN1 RAB13 ALCAM NR4A3 RPL30 CALM2 ANGPTL4 GOLGA4 COL4A1 CTNND1 POMP INTS6 SCFD1 OPTN RBM25 PMAIP1
HSP90AA1 SKP1 VCL TLE4 GYS1 PPP1R15A KCNMA1 COL4A2 AKAP9 ATP2B1 ANKRD11 NAMPT COG6 SP100 SON BRD2 GPHN GPBP1 ARRDC3 SEC22A IFI6 TMF1 SRSF11 SF3B1 TPM1
GABBR1 OGA RPS27 RRBP1 AMPD3 P4HA1 GCC2 AHI1 RBM15 PLAUR APLP2 CNKSR3 SET PALM2AKAP2 SAMD8 MBD5 ADM PAPSS2 EPAS1 FGFR1 MINDY2 PLIN2 MAGED1 MARCHF6 LOX

Decreased expression (100):
GAPDH, COL1A1, SERPINE1, FN1, ADAMTS6, MMP1, HMGA2, COL6A3, LIMS1, PDE3A, PITPNC1, COL6A1, ACTG1, NALF1, CD44, AHNAK, ADGRB3, COL1A2, PRKG1, EGFR, FBN1, SGIP1, CDH13, UACA, OXR1,
PHLDA1, MYO10, CXCL8, EMP1, CEMIP, POTEF, PDE8A, TIMP2, LOXL2, CCND1, MCL1, ATP13A3, ATP1B3, MICAL2, ADAMTS12, FRMD4A, MAP4K4, IMMP2L, PTK2, LRRFIP1, PDE4D, PDIA3, ABCA1, GLIS3, RPS16,
AFF3, ARHGAP22, RPS23, LAMC1, WAC, NAV1, EXT1, CD59, SIPA1L3, SASH1, SLC8A1, SAMD4A, NPTX1, JARID2, DCBLD2, SEC31A, GNB1, WNT5A, TPM4, RPS24, RPL35A, P4HB, PRSS23, PLOD2, PPIB,
ERRFI1, LGALS1, MKLN1, DOCK1, RABGEF1, SNX9, ADAMTS16, PRKAR1A, TMEM158, DIAPH2, ZFAND3, RPS29, TPT1, SMURF2, TEAD1, NCKAP5, S100A6, AGAP1, CLMP, PTPRK, SLIT2, MAP4, ARIH1, RPLP2, MBNL1
